Organism: Homo sapiens
Source: Harmonizome dataset LINCS L1000 CMAP Signatures of Differentially Expressed Genes for Small Molecules
Set type: small molecule perturbation
Association: gene-small molecule associations by differential expression of gene following small molecule perturbation
Measurement: gene expression by L1000 assay

Increased expression (10):
PGC PMP22 HMGCS1 HERPUD1 RPS4Y1 1060P11.3 LTF FOLR1 INSIG1 DHCR7

Decreased expression (14):
- A2M (alpha-2-macroglobulin)
- GPX1 (glutathione peroxidase 1)
- GRB7 (growth factor receptor bound protein 7)
- HBB (hemoglobin subunit beta)
- LY6E (lymphocyte antigen 6 family member E)
- MUC16 (mucin 16, cell surface associated)
- MX1 (MX dynamin like GTPase 1)
- MYH10 (myosin heavy chain 10)
- RGS2 (regulator of G protein signaling 2)
- RGS5 (regulator of G protein signaling 5)
- RRP12 (ribosomal RNA processing 12 homolog)
- RSAD2 (radical S-adenosyl methionine domain containing 2)
- SCGB2A1 (secretoglobin family 2A member 1)
- ZNF395 (zinc finger protein 395)

Gene set: BRD-A23723433_-666_HT29_6.0_h_10.0_um
